Organism: Homo sapiens
Source: Enrichr library Sciplex Drug Perturbation Signatures 2025
Set type: genes differentially expressed after treatment with a drug or compound
Resource: https://jaspar.elixir.no/

Up-regulated or higher (497):
ZNF217, NCOA4, ABCD4, SLC12A2, HIP1, SLC9A7, TMEM64, LRRC1, YLPM1, MTG2, RPS15A, RPL11, RBM14-RBM4, LYPD6B, COPB2, RNFT1, DNAJB6, MON1B, NGLY1, ITM2B, WWC3, EPHA6, BRCA2, EEF2, PCGF3,
CEP85, ABCC5, RPL38, TBL1XR1, JARID2, PIP4K2A, HSPBP1, SRPK2, TMEM65, ARRB1, RAD23B, MEGF9, UBR4, MAPK14, AFTPH, CIZ1, SECISBP2L, GATAD2B, CLIP1, KPNA4, EIF3H, MAPKAP1, GSK3B, GAPDH, PLOD2,
HERC4, OPA3, OAZ1, CTCF, CALU, GALNTL6, QTMAN, ATP6V0E1, DNAJC13, SLC25A5, DCUN1D1, NRCAM, GFM1, AFF4, JAK1, ZSWIM8, SNRPB, COPB1, ATP5F1D, SEC22A, PTMA, HMGB1, UBN1, XPO7, RMND1,
UBE2E2, UBE2R2, PPP2R5A, SACK1B, PDCD6IP, LOC112694756, RNF40, CLTC, TANK, CCT3, LGALS12, TUBD1, USP28, LRP5, MARK2, PPFIA1, KBTBD2, ENO1, STC1, CERT1, TMEM87A, NBAS, PDPR, MALRD1, GNG5,
IBTK, PCBD2, LETMD1, DENND6A, POLR3E, MINK1, MARK3, TNRC18, PERP, MRPS31, IP6K1, SLC30A5, KRIT1, STARD7, GMPS, HNRNPL, NUCKS1, SEC63, PBX3, HYOU1, UBE4B, DIS3L2, FASN, TLE1, ZFAT,
ARTN, RSL1D1, CNOT4, KRT19, PUS7, CSNK1G3, CARNMT1, CSDE1, ELF3, KDM4B, MPZ, DCAF5, MPPE1, GATA3, PACS1, ATP11B, RNF111, NAA50, RPL35, ERP29, GULP1, RDX, CDPF1, RBPJ, SOAT2,
AMZ1, TNRC6C, PABPC1, GART, TUFM, SLC15A4, TARS2, BRD3, ZZZ3, ZMYND11, IQCE, PXDN, STARD10, HSH2D, EPS15, KATNBL1, DFFA, RNF38, NDUFB9, INF2, ANKRD13D, CELSR2, NCOA3, CHST15, PYDC1,
ASTN2, BRWD1, WWP1, INO80D, FGD4, RERE, ARPC2, RPL21, RPS21, CASK, SFXN2, KDM2A, PSMD2, SPTLC2, AGAP3, DNAJC1, PRP4K, TBC1D2B, RCAN2, EIF4G1, GINM1, COX6C, TIMM29, PRELID1, EEF1D,
ARHGAP24, ZC3H13, RNF130, UBE2G2, UBAC2, RNFT2, PHLPP2, RFWD3, KRT18, PKM, GK5, DCAKD, PLEKHM2, DMWD, MSI2, SLC39A6, HIBADH, RPL23, MYL12B, ZFYVE16, BCAS3, FNBP1, ELP4, SNX27, KCNJ3,
DIAPH1, TIAM1, RSRC1, TTC23, RAB11FIP1, PPP1CA, SDC4, ARHGAP12, DDX51, AARS1, UVRAG, CHCHD3, ARPP19, PPP1R12A, BAZ1A, POLK, HNRNPR, KRT8, SCD, SYT1, GALNT15, LLGL2, HELZ, CTSD, METRN,
CHD6, ITGB5, ACAD10, RAB33B, EIF4G3, GSPT1, HYCC2, KIAA0586, ATP6V1F, KIF13A, TAX1BP1, SS18L1, PCSK7, RAB31, LURAP1L, POLR2A, RPS3, USP15, STX16, FKBP15, CELF1, TMPO, BAZ2A, TNPO2, TAF2,
MACF1, WDR37, FOXO3, PCDHB16, ERC1, FDPS, CAMK2D, CHEK2, PDE7A, THSD4, LDLRAD4, SDK1, PAXBP1, VAC14, RTF1, FZR1, FBXO46, DENND1A, ULK1, ESR1, PICALM, RET, ILRUN, ADAM9, EFCAB14,
DTNA, HDGF, ORAI2, SCAP, TNIP1, CPA6, CTTN, GNGT1, PDZRN3, PDS5B, TTC3, RABEP1, KARS1, TGFB1, ABL2, DEAF1, SSH2, WDR45, GNA12, RPSA, ZFR, CREBBP, GRIK5, PLXDC2, HS2ST1,
TRAPPC9, ECPAS, PPHLN1, ABHD2, HSPH1, HEATR1, TDRD3, H1-10, SYNJ2BP, NECTIN2, RAI1, PRSS23, SAMTOR, CLDN4, EP400, RHOBTB3, SETD3, ERBB4, AEBP2, SEPHS1, KTN1, DNAJA1, KIF14, KMT2C, UBL4A,
NCAPG2, ABL1, HSPA8, ZBTB41, DSTYK, PTK2, FLNB, TBX2, PWWP2A, XBP1, CLNS1A, GPD1L, RARA, HECTD1, PPP1R12B, SET, PDPK1, DIDO1, MZT2A, CERCAM, H2BC8, YY1AP1, EFTUD2, PHACTR2, KANTR,
ARHGEF3, EPS8, PRRC2B, PROC, ZNF43, ZNF148, ZNF236, AZIN1, TXLNA, PIK3R1, CCNI, CA2, EVL, MUC16, LRIF1, TACO1, ITGA2, ATL2, SRRM1, GALNT11, SETD1B, RAPH1, SAMD1, SLTM, KHDC4,
YWHAB, ZNF106, SPOP, FRMD5, WASHC4, RBM15, TRIP12, SNX29, YBX3, AKAP9, SYTL2, TOP2B, MACROD2, MLLT3, ASXL2, SPAG9, ADNP, POGZ, RHOD, UFL1, TMEM59, SOS1, MAZ, LPIN2, ARF1,
ADAMTS19, ASAP2, CUEDC1, CCT7, GPC6, PLEC, SIPA1L2, PSMA7, SDCCAG8, ERMP1, PTGES2, TPD52L1, PRDM2, GSTM3, ZNF652, BCAS4, PTPRG, GFOD2, CTNNA3, RPS8, GDE1, EEA1, CMIP, MAPK6, CHD4,
SETD2, USP32, BUD23, THAP12, FOCAD, RPL39, ARHGDIA, PSMC5, NAV3, NRG3, DHX36, TINCR, UBA52, METAP2, NR2F2, HSP90AA1, GOLGA4, CLASP2, TXNDC12, PSMD11, SNED1, TRIM28, GNB1, ANKRD50, SYT10,
ZBTB7A, BAG3, DDI2, MORF4L2, ECT2, CBX4, HNRNPU, GPATCH2, TMEM260, CPSF4, WDR59, HSPA9, PSMD4, NCOA1, ZDHHC20, MBOAT1, UBE2H, DYNLRB1, RCC1L, CPNE3, SNRPD3, RPL5

Down-regulated or lower (499):
GNAI2, DHX15, RRP12, TANC2, SHANK2, DIP2C, VPS13B, LMF1, SLC20A2, INO80, COG5, NPAT, ACBD6, CGN, SPRED2, NDUFA13, ANKRD28, ATRNL1, SMURF1, DHFR, CUX1, SLA2, UBL3, PUM2, KPNA2,
MMS22L, ATP5MJ, MAVS, RPS29, UQCR11, ANK3, SLC35F5, ZNF518A, PKN2, SH3BP5, GNA13, PARD3, GNAQ, ELF2, IQANK1, FNDC3A, COXFA4, REV3L, MCC, NCOR1, RNF213, HID1, RACK1, BTBD7, SMG1,
ARHGAP26, MYO16, CABLES1, KLF6, SERINC5, AKAP13, FN1, RIPK1, RAB40C, CHLSN, SIK3, NHSL1, ANKIB1, IDH2, DSCAM, PI4KA, RPS17, HSPB1, TCERG1, SFXN1, SMARCA2, PDLIM5, SP100, CD81, IFI27,
PAPSS2, SLC25A26, PCDH7, CPT1A, RHEB, KDM3B, AVL9, SLC75A1, VPS54, ATAD2, CSNK2A2, S100A10, ARHGAP21, GFRA1, CCDC88C, TMEM150C, CENPC, CSTPP1, SPATS2, CNKSR3, SNX24, NCOA2, PIK3CB, PHACTR4, UBB,
TRAP1, HNRNPA1, ADCY1, NUCB1, DDX42, TCF7L2, CYRIB, PARN, MAPK1IP1L, TFF1, PHB2, EIF5, CA8, H3-3B, APPBP2, FBXL20, CAMKMT, LMNA, RPL10A, ARPC3, MECP2, ZHX2, ATP9A, CYBA, EIF4B,
RFX7, LMBR1, GTF2IRD1, SEPTIN9, PRKAR2A, PARD6B, NHP2, IDE, SSR4, YWHAZ, GAN, RAD51B, ANXA2, KIAA1217, VAMP2, TOP6BL, IGFBP4, AGAP1, TGOLN2, TULP4, GRB2, RNF19A, TCF12, CEMIP2, WDHD1,
MACC1, SLC24A3, UPF2, REV1, DSTN, MPHOSPH9, EXT1, KIDINS220, ZMYM2, STAT1, DCAF4, ENOSF1, FAM168B, RPL18, NPEPPS, CLIC4, SMC4, SLC31A1, DSPP, GPRC5A, B4GALT1, RPS7, KMT5B, RPS6, NR4A1,
CTDSP1, SVIL, MAPK8, MAP3K20, MED13, VWA8, XPO5, ITGB4, MYH9, ARFGEF1, SHMT1, PTGES3, BMP7, EIF2AK3, SSR3, PPP4R3B, COBLL1, LGALS3BP, POLE2, MAP4K4, TMEM178B, LITAF, TPM1, PGCKA1, INPP4B,
THRB, USP3, USP14, MARCHF6, ARID5B, STOM, AK1, TBL1X, SCCPDH, EPB41L5, RPL28, ILKAP, ZNF292, ACTN1, RPS27A, SLC9A1, COL5A1, COL4A5, PSMD12, ROCK1, CTNND2, SMARCA4, TMED10, NCKAP1, CCNF,
SIDT1, PRLR, CADPS2, SLC25A29, MTHFD1L, TTC28, PFN1, MICU2, ZFYVE9, PARK7, RPL35A, GALNT1, TAPBP, PSPC1, RNASE3, RPS6KA5, RPRD2, VMP1, L2HGDH, GALNT10, WWOX, WEE1, SETX, TLK2, MCCC2,
PCED1B, SYNE2, IQGAP1, BAZ2B, RREB1, CDYL, PSEN1, NPNT, COX6A1, SEC31A, TRMT61B, BBX, RNASE12, DDX6, BDP1, BCAS1, MYH14, GSTK1, SUMF1, NR6A1, TET2, PDIA3, PPM1D, TMEM117, KCTD3,
ESYT2, ITGB1, PRKDC, TLN2, TTLL10, PFKL, DCLK1, NUP160, CYFIP1, THOC2, PPP2R5C, ADAM22, RPL37, CUL3, KIAA0319L, OSBPL10, FANCI, PAWR, PAIP2, UBE2B, TNRC6B, UACA, IGFBP5, TRPC1, BRIP1,
MIS18BP1, SCARB2, ASH1L, MYO1B, IRS1, PARP6, MAP3K5, PDCD4, CRYBG1, UBE2D3, PPIB, EPS15L1, KRT80, GABPB1, ACTN4, ABHD12, EIF2AK2, ZBTB35, SETD5, PPP2R5E, NT5C2, CLDN3, WAPL, VEZF1, SMURF2,
CKAP5, SEMA3C, EXOC4, SGCG, STC2, SIX4, NPTN, LRIG1, CTDSPL2, TNPO3, MED13L, MICU1, FGF12, FLNA, PRR11, ATXN7L1, ZDHHC12, RUFY1, MTMR14, ADIPOR2, ARL15, RSBN1L, ACSL3, SLC7A5, LSM14A,
PKMYT1, CRACD, HIF1A, BTRC, ATG5, XPO1, RPS5, PCNX2, EHMT1, HECTD4, NEO1, SKA2, ABCA12, NEDD4, RNF13, PMEPA1, HECW2, TMSB4X, FZD6, EXOC6B, ATOSA, CENPN, EXOC6, TRPM7, TRIM33,
SIL1, CNOT10, PHF14, TMCC1, SPTSSB, RPLP0, CTBP2, SKIL, RNF216, KHDRBS1, MYO5C, IFI6, FHIP1A, PRPF40A, KYNU, SPIRE1, STK4, AGR2, NFX1, LDLR, GNA14, DENND1B, LRP1B, CAMK1D, AREG,
MSH2, ERBB3, SLCO3A1, IFITM3, TM7SF2, PRKCE, CCND1, RPL30, DPEP2, SUMO2, IMMP2L, DNASE2, USP34, SLC43A2, BCAP29, RPRD1A, NPAS3, REEP5, TJP1, LIMS1, ARID1B, ETFA, PARP14, PDE8A, RPL12,
SENP6, FOXP1, HMCN1, BMPR2, FMN1, MGMT, ANKRD11, TBC1D9, FAM120B, MYO1E, TNKS2, SLC25A2, ZNF644, RASA2, TRIM37, LPCAT1, RAP1B, MAGED2, CRIM1, HIPK2, SLF2, TRIP11, RNF121, CAMTA1, APBB2,
NR3C1, NFAT5, BCL9L, LSG1, BCL2, CACNA1D, ERBIN, UTRN, CPE, RPS25, CCDC91, DDX46, ABAT, MAGI3, FOXA1, SLC38A1, TFRC, NDUFB7, CMTR1, MBD5, RPS9, STK24, UTP4, TAF7, ACER3,
THADA, EPHA4, POMT1, PRMT2, COA1, DIAPH2, PLCB1, MYO1D, WWC1, CREB1, RMND5B, VCL, MAN2A1, RPS15, SNX3, MB21D2, RALGAPA1, TRIM25, TPM4, XRN1, KNL1, MYO19, SUMF2, NCKAP5

Gene list: MCF7 STREPTOZOTOCIN 100NM 24H
